# BRD-A27693633

Organism: Homo sapiens
Source: Harmonizome dataset LINCS L1000 CMAP Chemical Perturbation Consensus Signatures
Set type: small molecule perturbation
Association: gene-small molecule associations by differential expression of gene following small molecule perturbation
Measurement: gene expression by L1000 assay

Increased expression (303):
RELB, LGALS8, SLC11A2, NFKB2, PIK3C2B, IL32, FBRS, DNM1, TNFAIP2, ALS2CL, HAAO, CLDN16, BCL3, SLC19A3, GBX1, SSX7, ANKRD49, ROBO4, MINDY1, OPRD1, ADM2, DIO3, GSDMD, ICAM1, TNFAIP3,
HUNK, HIVEP3, EML3, ANXA9, NFKB1, HLA-G, SSX3, BTNL3, BRME1, AGRN, FGF13, CYP1A1, MCUB, CHODL, TIMM22, PECR, IL18BP, HOXC4, HABP4, IQSEC3, KLK14, MATN4, CD8A, ETS1, PDZD2,
EFNB1, IGHMBP2, ODAD2, CDK17, TRMT61A, GABRE, BMAL1, BCAT2, SBNO2, CCL2, MEOX1, FRZB, KCNMB2, CD7, SEMA3G, CD3G, CLSTN3, PDE4D, GRPR, MATK, STARD13, ENOX1, OBP2A, IBA57, FASLG,
PGGHG, SST, ENSA, CPA2, HTR3A, CCL20, PDE1B, VCAM1, GZMM, DDA1, CMA1, SLC6A4, LY6G6C, WT1-AS, MPDZ, NAALADL1, OGN, PTGDS, PPT1, FRMD1, NUDT7, TIE1, SNCG, NFKBIE, LDB1,
TAF9B, CD6, KRT33A, CASZ1, CDH5, GDF2, FAM110D, LIF, PRDM11, EMCN, TRIM17, TGFB3, DPEP3, ERF, CCDC106, EEF1B2, FN1, SAMD4A, PHYHIP, BBLN, CARD14, PSME1, ST20, GTF3A, SIGLEC5,
TSHZ2, PDPN, RAPGEF3, PLAAT3, DDX39A, CHRNA9, COL13A1, SLC39A1, CCR8, TCAP, HRH2, NFKBIA, PRR34, NECTIN3, SLC6A12, KCNMB3, SLC14A2, TCIRG1, SLC49A3, KLK7, BICDL1, NPPB, LGI2, PRDX2, PLEKHA4,
PCDHA5, LDB2, UBTD1, SIGIRR, GPR153, SLC22A11, GRK1, NPPA, SLC12A7, MPZ, PCDHGB5, ARHGDIB, SLC9A3, DEGS1, CCNA1, IFITM1, MAGEC2, GRAP, CD48, SERPINA1, DRD2, GCK, ZMAT4, SIRT2, PPP2R2B,
APBA1, COL4A5, FXYD7, VWA1, TPM3, CRYBB3, OTOR, UGT2B28, SPOCK2, SLC68A1, RPAIN, SOCS3, TMEM176A, KPLCE, CD160, SRY, RNF126P1, LIMD2, SUB1, CRHR2, CLDN1, NOVA2, FMNL1, DENND1C, SLC22A13,
KIR3DL3, C1orf115, PPP2R5D, REM1, CRYBB1, FZD9, PAX8, NR4A3, PPP1R16B, EBF2, WNT7A, XPNPEP2, ASIC2, AQP7, TACSTD2, EDN1, MEOX2, ZNF8, LPAR4, EPYC, SULT4A1, ABCD1, CCDC28B, EPN1, PPCS,
APOLD1, SLC18A2, ZNF467, KANK3, AIF1, HTR1E, BOK, CFB, PRKAA1, BMP5, TNFSF10, ACTN2, PRKACG, NMT2, UQCRH, NAALAD2, APOE, SCN2B, JAK3, PTCRA, SERHL2, AVP, SLC24A2, EXOSC9, TNFRSF10C,
CHRNA6, MUC3A, CAMK4, POM121L2, LCN1, PHLDB1, CNPY4, LSP1, CSF3, GUF1, RASIP1, PPIL6, PSME2, AURKAIP1, ABO, FOXL1, IRF1, IGFALS, GAS7, TRIM48, GABRR2, PMFBP1, CD3E, DSC1, DRG2,
EYA4, GNLY, HMX1, MXRA5, FFAR3, TGM1, ACTA1, CRYGC, EGOT, ARHGAP15, BCL2A1, PDZD7, KLK13, NR3C1, DGCR6L, PAX1, GJB1, PIEZO2, ARHGEF10, CHRNA10, RHOF, STK32B, SOD3, HMGB1, INO80D,
CENPO, ACVRL1, IFI27

Decreased expression (229):
EIF4ENIF1 GATAD1 CPSF4 BCL2L13 ZHX3 FAM184A PLCH1 APPBP2 ARHGEF10L XYLT1 STEAP3 CAPN1 STARD7 PIKFYVE GBE1 TERF2 IKBKB ANKRD13C-DT SETX ATP2C1 MAP3K5 RBM4B ZBTB16 CEP350 NIT1
OSBPL11 TBC1D5 SLC38A10 FAM149A AKAP9 CLASP1 WNT5B NAXD MPST TMBIM1 SPACA9 PHF3 NFASC KDM3B ZNF23 PACRG PCK2 CDC42EP3 SLC20A2 RAD54L2 LRRC8B TFCP2L1 RNF216 EHD3 COL4A3
UST TRIP11 GCLC AP3S2 WDR59 ARFIP1 APC ZER1 MYB ACVR2B TTC3 POMZP3 MLYCD DOP1B IDH1 GPATCH1 ST7 SPECC1L NBAS PAPOLG ANKS1A MAP3K9 SRBD1 DIAPH2 MYCBP2
TST PHLPP1 IQCE DPF2 CD38 QSER1 SNX13 LARP4B NF1 GSE1 BCAN TXNRD1 ANKMY1 CNKSR1 ORAI3 NPC1 PRSS16 PPP1R10 TOP2B YEATS2 ALMS1 ZKSCAN1 C2orf68 EP400 TYW1
MLXIP CUL4A MCM3AP TRIM27 LRP6 ARHGAP24 NDRG2 DTNA SIPA1L1 MYO5A TCEAL4 MBTPS1 SAP30 DLG5 ERLIN2 AFF1 RAF1 BLTP1 METTL25B RNF111 GPSM2 ASXL2 CD180 LDAH DCX
PLAAT1 GOLIM4 LOX ACAP2 BCKDHA SLC23A2 HIPK1 NOTCH2 JAK1 WASF2 YLPM1 CAMSAP1 S100PBP PFN2 TRIM13 SAV1 TNPO3 ATOSB IMMT TMPRSS2 MGAM HSD17B4 CLCA4 FBXO42 VEGFC
LEFTY1 HDAC6 UPF3A BFAR ZC3HAV1 ARHGAP44 UBE2I TAOK3 RNPEP ZCCHC2 ARHGEF2 ATAD2B ATRX CEP68 SHMT2 AHCYL2 ZBTB5 HPS5 CSN3 FMO3 TRIB3 PEX1 DNMT1 TFF1 RAB27A
POGK LRCH3 MCOLN3 MAP3K4 MARCHF1 NR3C2 LAMP1 PHF21A SMARCA2 SYK MATCAP2 QSOX1 NT5C2 SEC16A CBLN1 CNTRL EIF3G PKD1 NCAN LINC01963 PATZ1 CCR2 DGLUCY RAB33A HS3ST1
ACBD3 TRRAP TCEA2 NRTN PGLS ATRN AHCYL1 ARHGEF7 SATB1 SERPINF2 RPAP2 RNASE6 PRRC2B IFT74 GNAQ MARS1 CSNK2B CA2 NCOA3 KIF16B CIB1 PPP1R3C MDN1 RUFY1 MAP4K3
SETD4 MCFD2 FZD7 KEAP1
